BRD-K51302260_-666_MCF7_6.0_h_10.0_um
Homo sapiens, Harmonizome dataset LINCS L1000 CMAP Signatures of Differentially Expressed Genes for Small Molecules

Set type: small molecule perturbation
Association: gene-small molecule associations by differential expression of gene following small molecule perturbation
Measurement: gene expression by L1000 assay

Increased expression (31):
1060P11.3, ABCG1, ALOX5AP, APBB2, AQP1, CA1, CEACAM1, CEACAM6, CEACAM7, FTH1, HBB, HMOX1, IGFBP4, LCN2, LOX, NIBAN1, PDZK1IP1, PI3, PLAC8, PTX3, S100A12, S100A8, S100A9, SAMD9, SAMSN1,
SCD5, SLC26A2, SRGN, TFF3, TTC3, TXNIP

Decreased expression (17):
- ADGRG6 (adhesion G protein-coupled receptor G6)
- APEX1 (apurinic/apyrimidinic endodeoxyribonuclease 1)
- ARPP19 (cAMP regulated phosphoprotein 19)
- CDKN1B (cyclin dependent kinase inhibitor 1B)
- CREB1 (cAMP responsive element binding protein 1)
- FAIM (Fas apoptotic inhibitory molecule)
- FN1 (fibronectin 1)
- IGL (immunoglobulin lambda locus)
- MYO5C (myosin VC)
- P4HTM (prolyl 4-hydroxylase, transmembrane)
- RBM3 (RNA binding motif protein 3)
- SLC25A14 (solute carrier family 25 member 14)
- SPRED2 (sprouty related EVH1 domain containing 2)
- TIMP3 (TIMP metallopeptidase inhibitor 3)
- TPPP3 (tubulin polymerization promoting protein family member 3)
- UBE2J1 (ubiquitin conjugating enzyme E2 J1)
- ZW10 (zw10 kinetochore protein)
